Organism: Homo sapiens
Source: Enrichr library LINCS L1000 Chem Pert
Set type: genes differentially expressed after treatment with a drug or compound
Resource: https://clue.io/

Up-regulated or higher (10):
- ABCB6 (ATP binding cassette subfamily B member 6 (LAN blood group))
- APOE (apolipoprotein E)
- BMAL1 (basic helix-loop-helix ARNT like 1)
- CD164 (CD164 molecule)
- CDKN2A (cyclin dependent kinase inhibitor 2A)
- GPAA1 (glycosylphosphatidylinositol anchor attachment 1)
- PAX8 (paired box 8)
- POLD4 (DNA polymerase delta 4, accessory subunit)
- SYNGR3 (synaptogyrin 3)
- USP22 (ubiquitin specific peptidase 22)

Down-regulated or lower (8):
CHERP EIF2B3 EIF6 IGFBP1 IGFBP2 NRIP3 ZNF783 ZNHIT2

Gene list: CPC012 VCAP 24H-BRD-K88710727-10.0
